PAX3
Homo sapiens, Harmonizome dataset CM4AI KOLF21J CRISPRi Gene Perturbation Atlas

paired box 3. This gene is a member of the paired box (PAX) family of transcription factors. Members of the PAX family typically contain a paired box domain and a paired-type homeodomain. These genes play critical roles during fetal development. Mutations in paired box gene 3 are associated with Waardenburg syndrome, craniofacial-deafness-hand syndrome, and alveolar rhabdomyosarcoma. The translocation t(2;13)(q35;q14), which represents a fusion between PAX3 and the forkhead gene, is a frequent finding in alveolar rhabdomyosarcoma. Alternative splicing results in transcripts encoding isoforms with different C-termini. [provided by RefSeq, Jul 2008] (NCBI Entrez Gene Database, 5077)

Set type: gene perturbation
Association: gene-gene perturbation associations by differential expression of gene A following perturbation of gene B
Measurement: gene expression by RNA-seq

Increased expression (258):
EGFL8, ITGB2, CPB1, PTCRA, FAM221B, C19orf67, VWA3B, CLCNKB, LRIT3, CLIP4, IRF5, F2RL2, GOLGA6A, MEP1B, KLF4, RUFY4, ZEB2, SLC5A9, ICAM5, OTOP2, H3-5, PNLIPRP1, DRC7, DEFB131B, TRARG1,
MZB1, MEIG1, RNF39, NDST4, CELA3B, EPPIN, OR2A42, THEMIS, MGAM2, PTGES, TDO2, OR51A7, SPINK1, CYP2E1, NANOS2, NANOS3, PGAM4, NMUR1, KRT28, TM4SF20, TSHZ1, TAS2R13, GIMAP4, PRAMEF20, TNFRSF9,
LGI1, OXT, DLX4, MUC20, RPE65, GABRA6, TBX15, TMEM217, AZGP1, MYO16, CES5A, BMP3, WT1, ADH1A, NPIPA8, OR52A5, CIMIP3, MYL10, ZNF705A, ZNF705D, OR7D2, METTL4, GPR85, ZAR1L, OOSP1,
C7, C9, FOXN4, RHCG, ZNF593OS, H3C13, TERB1, ERFE, PLAAT2, LORICRIN, AVPR1B, GPR33, TRPC7, MGAT4D, SASH3, EXOC3L1, SRPX2, CFHR4, SIX2, OR5P3, HLF, SLC6A18, NYAP2, MYO7B, MAP3K7CL,
SCGN, CDK5RAP3, P2RY6, PDE1B, IL6, GOLGA6L4, MAG, WNT11, ARL5C, OAS2, TAS2R39, SLC22A11, GUCA1C, SLC26A9, PLET1, DUSP26, APOH, ARR3, GBA3, OR3A3, MS4A7, CIDEA, HSPB9, TCF21, PDCD1,
PRND, PRSS55, C9orf50, OR52N5, PATE4, FUT3, WBP2NL, VAX2, DRD5, POLR3G, SERINC4, TDRD15, CALHM1, RINT1, CRYBB2, OR9A2, SPINK9, AQP8, THTPA, NPHS2, EDN2, PSKH2, CGB2, FAM209A, IGFBP1,
NIM1K, KCNK7, RERGL, LANCL3, SCNN1D, PDCD1LG2, FOXG1, ICAM2, CRHBP, XPO6, PRTN3, ANXA2R, TCAP, NOTCH4, SNAI2, SPATA16, DDX53, ZPBP, SPAG8, OR52N1, CDC14C, TPPP2, PRAP1, RTN4RL1, KIAA1210,
LYZL4, TEX12, ANGPTL3, SPNS3, ISLR2, AMN, PLA2G1B, CHRNA1, PFN1, ADRA1A, ARSI, FAM167B, TBXAS1, CDK3, COL8A2, LHX1, OLFM1, RND2, ARMC5, ATP5MGL, DCHS1, MAPK8IP1, HCN2, DMBX1, ZNF215,
C21orf91, UBXN8, NDUFA10, STEAP3, TIMM13, SLC5A2, LRFN4, DRC1, COX19, B3GNT7, IGF2BP3, TRIB1, AMACR, MYLK3, EEF2KMT, SPRY2, TRIM65, MRPL46, PRRX1, N4BP2L1, PIP5K1C, ABCC4, SNRPE, GRK4, IMMP2L,
DYNC1I2, RBBP4, TMEM179B, RASSF4, CNBD1, RIMS1, ZDHHC3, ABCC5, POLR1B, CENPA, GFER, TGFBR1, ASPNAT, FBN3, SNW1, ISOC2, TUBGCP6, TYW3, HSD17B6, MEF2D, TOP2B, TAS2R30, PKN2, PGBD4, SGK2,
DNAH6, PLEKHG1, NCAPD2, MRPL10, ZNF439, MFSD1, FAM135A, CLDN1

Decreased expression (132):
- NTF4 (neurotrophin 4)
- SMKR1 (small lysine rich protein 1)
- SIRT4 (sirtuin 4)
- CNTNAP4 (contactin associated protein family member 4)
- PLN (phospholamban)
- RAMP3 (receptor activity modifying protein 3)
- GPAT2 (glycerol-3-phosphate acyltransferase 2, mitochondrial)
- CEP295NL (CEP295 N-terminal like)
- C17orf107 (chromosome 17 open reading frame 107)
- NPSR1 (neuropeptide S receptor 1)
- GNA15 (G protein subunit alpha 15)
- CLIC5 (CLIC family member 5)
- GRM3 (glutamate metabotropic receptor 3)
- NOD2 (nucleotide binding oligomerization domain containing 2)
- GRIN1 (glutamate ionotropic receptor NMDA type subunit 1)
- ASPA (aspartoacylase)
- ACADL (acyl-CoA dehydrogenase long chain)
- HIC1 (HIC ZBTB transcriptional repressor 1)
- PCDHGA12 (protocadherin gamma subfamily A, 12)
- B3GNT3 (UDP-GlcNAc:betaGal beta-1,3-N-acetylglucosaminyltransferase 3)
- DPPA3 (developmental pluripotency associated 3)
- SLITRK1 (SLIT and NTRK like family member 1)
- C11orf87 (chromosome 11 open reading frame 87)
- FBLN7 (fibulin 7)
- SPRN (shadow of prion protein)
- GPR22 (G protein-coupled receptor 22)
- DYDC1 (DPY30 domain containing 1)
- LCT (lactase)
- KLHDC8A (kelch domain containing 8A)
- OR4D1 (olfactory receptor family 4 subfamily D member 1)
- LBHD1 (LBH domain containing 1)
- SLC25A34 (solute carrier family 25 member 34)
- LTBP2 (latent transforming growth factor beta binding protein 2)
- FAM131C (family with sequence similarity 131 member C)
- DUSP8 (dual specificity phosphatase 8)
- GPR146 (G protein-coupled receptor 146)
- GUCY1A1 (guanylate cyclase 1 soluble subunit alpha 1)
- CPHXL (cytoplasmic polyadenylated homeobox like)
- ZNF98 (zinc finger protein 98)
- COL19A1 (collagen type XIX alpha 1 chain)
- SLC7A9 (solute carrier family 7 member 9)
- PON1 (paraoxonase 1)
- NOTO (notochord homeobox)
- MUC19 (mucin 19, oligomeric (gene/pseudogene))
- SSC5D (scavenger receptor cysteine rich family member with 5 domains)
- DENND1A (DENN domain containing 1A)
- FOXL2 (forkhead box L2)
- ITGAL (integrin subunit alpha L)
- LOX (lysyl oxidase)
- CDK17 (cyclin dependent kinase 17)
- FZR1 (fizzy and cell division cycle 20 related 1)
- UBE2QL1 (ubiquitin conjugating enzyme E2 QL1)
- SOX8 (SRY-box transcription factor 8)
- DEPDC5 (DEP domain containing 5, GATOR1 subcomplex subunit)
- TPD52 (tumor protein D52)
- TSTD1 (thiosulfate sulfurtransferase like domain containing 1)
- PNMA3 (PNMA family member 3)
- LRRC4C (leucine rich repeat containing 4C)
- ABCA2 (ATP binding cassette subfamily A member 2)
- F10 (coagulation factor X)
- DHRSX (dehydrogenase/reductase X-linked)
- NOL6 (nucleolar protein 6)
- KLHL24 (kelch like family member 24)
- EPG5 (ectopic P-granules 5 autophagy tethering factor)
- HRK (harakiri, BCL2 interacting protein)
- GXYLT1 (glucoside xylosyltransferase 1)
- METRNL (meteorin like, glial cell differentiation regulator)
- CELSR1 (cadherin EGF LAG seven-pass G-type receptor 1)
- FERRY3 (FERRY endosomal RAB5 effector complex subunit 3)
- TNFSF11 (TNF superfamily member 11)
- LRIF1 (ligand dependent nuclear receptor interacting factor 1)
- KIF20A (kinesin family member 20A)
- PPP2R5B (protein phosphatase 2 regulatory subunit B'beta)
- TNNT2 (troponin T2, cardiac type)
- SACS (sacsin molecular chaperone)
- EFR3A (EFR3 homolog A)
- TRHDE (thyrotropin releasing hormone degrading enzyme)
- TACR3 (tachykinin receptor 3)
- PRDM5 (PR/SET domain 5)
- TRPM2 (transient receptor potential cation channel subfamily M member 2)
- PI15 (peptidase inhibitor 15)
- NDUFA3 (NADH:ubiquinone oxidoreductase subunit A3)
- UTP3 (UTP3 small subunit processome component)
- PMVK (phosphomevalonate kinase)
- CPOX (coproporphyrinogen oxidase)
- MAPK13 (mitogen-activated protein kinase 13)
- NAT1 (N-acetyltransferase 1)
- ZNF471 (zinc finger protein 471)
- MFAP4 (microfibril associated protein 4)
- ACOT1 (acyl-CoA thioesterase 1)
- PKP3 (plakophilin 3)
- SESN2 (sestrin 2)
- DOC2B (double C2 domain beta)
- ZNF623 (zinc finger protein 623)
- RIC1 (RIC1 partner of RAB6A GEF complex)
- CBLC (Cbl proto-oncogene C)
- DOP1A (DOP1 leucine zipper like protein A)
- PEX26 (peroxisomal biogenesis factor 26)
- ADCY2 (adenylate cyclase 2)
- ZNF385D (zinc finger protein 385D)
- NPL (N-acetylneuraminate pyruvate lyase)
- KIF13B (kinesin family member 13B)
- PITPNM2 (phosphatidylinositol transfer protein membrane associated 2)
- USP3 (ubiquitin specific peptidase 3)
- SLC25A39 (solute carrier family 25 member 39)
- KIAA0825 (KIAA0825)
- MAML1 (mastermind like transcriptional coactivator 1)
- PLXDC2 (plexin domain containing 2)
- HOMER2 (homer scaffold protein 2)
- TFEB (transcription factor EB)
- ITGA10 (integrin subunit alpha 10)
- BCAS1 (brain enriched myelin associated protein 1)
- FAM24B (family with sequence similarity 24 member B)
- AZIN2 (antizyme inhibitor 2)
- STRC (stereocilin)
- ZNF114 (zinc finger protein 114)
- RGL3 (ral guanine nucleotide dissociation stimulator like 3)
- ITLN2 (intelectin 2)
- PDE4D (phosphodiesterase 4D)
- HDX (highly divergent homeobox)
- CPE (carboxypeptidase E)
- EDARADD (EDAR associated via death domain)
- WDR18 (WD repeat domain 18)
- ABCB4 (ATP binding cassette subfamily B member 4)
- TONSL (tonsoku like, DNA repair protein)
- SLC7A1 (solute carrier family 7 member 1)
- SNX33 (sorting nexin 33)
- MAST1 (microtubule associated serine/threonine kinase 1)
- MYH9 (myosin heavy chain 9)
- DIO2 (iodothyronine deiodinase 2)
- TRIL (TLR4 interactor with leucine rich repeats)
- PLXNB2 (plexin B2)
